Silenced gene: TERB1
Species: Homo sapiens
Database: CM4AI KOLF21J CRISPRi Gene Perturbation Atlas, Harmonizome

Up-regulated genes (215):
AAMDC, ADAD2, ADAT3, ADRA2A, AGXT2, AK4, ALDOB, ALOXE3, ALX3, AMIGO1, AMPD1, ANGPTL5, ANGPTL8, ANKRD20A1, APCDD1, ARL13A, ARMS2, ARSH, ASZ1, ATOH1, ATP1A4, BARD1, BHLHA15, BHMT, BUB1B,
C1QL3, C2CD4B, CACNA1S, CATSPERZ, CBY2, CCDC93, CCL22, CCL25, CCL3L3, CCNO, CD27, CD6, CENPVL2, CFAP276, CFAP47, CFAP65, CFHR3, CFI, CHL1, CHRM4, CHRNA6, CHST3, CIMIP2C, COL15A1, COX17,
CPHXL2, CRYAA, CXCR6, CXorf65, DBH, DCAF15, DEDD2, DMRT1, DNAH2, DNAJB13, DPY19L2, ERAS, ETV5, EXOC3L4, FABP9, FAM149B1, FAM153A, FAM187B, FAT2, FBXO47, FGF21, FOSB, FXYD2, FXYD3, GABRA6,
GJB3, GLA, GNRHR, GOLGA6B, GOLGA8N, GTF2A1, GYPC, HAO2, HEATR6, HEATR9, HES7, HNF4A, HORMAD2, HPX, HRG, HSD17B13, HTR2C, IFNK, IGFBP2, IHO1, ITGA11, IZUMO1, KLF9, KRT222, LDB3,
LGALS14, LILRB3, LOC124903372, LRRC10B, LRRC46, LSMEM1, LYPD5, MAGEA3, MAJIN, MBOAT4, MGAT3, MMAA, MNX1, MPST, MRFAP1L1, MRGPRX2, MS4A15, MSANTD4, MSX1, MUC4, MYEOV, MYO1A, NELL1, NFIX, NICOL1,
NOTUM, NPIPB15, NSUN6, NYAP2, OIT3, OPN1SW, OR1C1, OR2Z1, OR4F17, OR52P1, OR7D2, OTUD1, PANO1, PARP3, PCDH12, PCDHB11, PDHB, PDZD9, PGA3, PIGZ, PITX2, PITX3, PLVAP, PNPLA1, PPP1R27,
PRSS38, PSME1, PTGS2, RASL10A, RAX, RBM12B, REP15, RGS4, RMDN2, RNASEK, RNASEL, RNF17, RPL32, RPS19, RRAD, RTL5, SCGB2B2, SERPINB11, SGIP1, SH3GLB2, SHCBP1, SIAH3, SIGLEC1, SIGLEC15, SIGLEC8,
SLAMF6, SLC10A2, SLC22A8, SLC2A7, SLC35A3, SLC36A3, SLC38A8, SLC9A2, SLC9A3, SLN, SMIM28, SMPX, SMUG1, SOFU1, SPATA25, SPATS1, SPIN4, SRD5A3, TAC3, TBX15, TBX22, TEX26, THTPA, TLR5, TM4SF1,
TMEM176B, TMEM236, TMEM31, TMEM98, TMOD4, TMPRSS3, TPTE2, TREML1, TXN2, TYR, UTS2R, WFDC10A, ZNF396, ZNF398, ZNF98
